# BATF KO MOUSE GSE54215 CREEDSID GENE 1522 DOWN

Organism: Mus musculus (genes given as human orthologs)
Source: ChEA3 benchmark signatures
Content: genes that go down after a single transcription factor is knocked out, knocked down or overexpressed (GEO study)

Genes (262):
ABLIM1, ACP5, ADAM19, ADCY7, ADNP, AMD1, ANP32B, AP4S1, ARHGAP15, ARHGAP45, ARID1A, ARL4C, ARL6IP5, ARPC1B, ARPC2, ATF1, ATP11B, ATP1B1, ATP1B3, ATP5PB, ATP5PD, ATP5PF, BATF, BCL11B, BPTF,
BRD2, BUD31, C12orf57, CACYBP, CALM2, CAPZA1, CCAR1, CCND2, CCNDBP1, CCNL1, CCR7, CCR9, CCT6A, CD2, CD27, CD3D, CD48, CD5, CD53, CDK5RAP1, CDK6, CFL1, CHURC1, CLEC2D, CLK1,
CNBP, CNN2, CNOT6L, COX6A1, COXFA4, CREBBP, CSTF2T, CTCF, CTSE, CYB5A, DAPL1, DAZAP1, DDX17, DDX3X, DDX5, DDX6, DGKA, DHX15, DKC1, DMAC1, DNAJC9, DOCK11, DUSP2, DYNLL1, EEF1E1,
EGR1, EIF1B, EIF3F, EIF4A1, EIF4A2, EMG1, ERH, ESYT2, EVL, FAM78A, FAU, FCF1, FKBP3, FYB1, GLRX5, GNG5, GPBP1, GRAMD1A, GRAMD2B, H3-3A, H3-3B, HECTD1, HELZ2, HNRNPA2B1, HNRNPF,
HNRNPU, HSDL1, ICAM2, ID3, IER2, IFI35, IFIT1, IKBKE, IL7R, IMMP1L, IMP3, INPP5B, IQGAP2, IRF7, ISG15, ITGAE, ITM2A, ITM2B, JAK1, JTB, KLRD1, KMT2C, LARP4B, LAT, LCK,
LCP2, LDHA, LNPEP, LTB, MACROH2A1, MAT2A, METTL9, MGST2, MRFAP1, MRPL32, MRPS24, MT1A, MT2A, MYB, MYC, MYLIP, NACA, NDUFB11, NGLY1, NOP10, NOP58, NR1I3, NR1I4, NUP153, PABPC1,
PABPN1, PAIP2, PBRM1, PCBP1, PCBP2, PDCD5, PDE3B, PELI1, PIM2, PINK1, PPP1CC, PRKCH, PRKCQ, PRRC2C, PTMA, PTP4A2, PTPRC, PYHIN1, RAB10, RACK1, RAP1B, RASAL3, RBBP7, RBM7, RCOR1,
RETREG1, RGS10, RHEB, RNF145, RNF213, RPL18A, RPL22L1, RPL28, RPL35, RPL35A, RPL36, RPL36A, RPL4, RPL41, RPL8, RPS11, RPS12, RPS15, RPS17, RPS23, RPS24, RPS25, RPS26, RPS5, RPS7,
RPS8, RSRP1, RTP4, S1PR1, SAMD9L, SARAF, SASH3, SATB1, SELL, SELPLG, SF3B1, SHISA5, SKP1, SLC15A2, SMC4, SNRPE, SNRPG, SRRM2, SRSF2, SRSF4, SRSF5, SRSF6, SRSF7, SSH2, STK10,
STK17B, STK38, STK4, STRN3, SUMO2, SUN2, TAPBP, TBC1D10C, TCEAL9, TCF7, TDP2, TDRP, TEX10, TEX30, TGFBR2, THY1, TIMM23, TMA7, TMEM71, TMEM87A, TMSB4X, TOMM5, TPR, TRA, TTC28,
UBA2, UBE2A, UBE2G1, UQCRB, VPS28, WDR26, YBX3, YWHAB, ZC3H11A, ZFP36, ZFP36L1, ZFP36L2
